# ChIP-seq For H3K27ac In R6/1 Vs WT Genes Up-Regulated In GSE140117

Organism: Homo sapiens
Source: Enrichr library HDSigDB Human 2021
Set type: gene signatures collected for Huntington's disease research
Resource: https://www.hdinhd.org/

Genes (103):
ACTR3B ADAM23 ADARB1 ARHGEF10 ARHGEF38 ASB4 ATP13A5 AUH BACH2 BCL2L10 CACNA2D1 CHST11 CLDN20 CRTAM CUBN CX3CR1 DAB1 DAPK1 DYNLRB1 ECT2L EDAR ELMO1 EPHB2 F2RL2 FARP1
FDFT1 FOXP1 GAB2 GAB4 GABRB2 GALNT18 GARNL3 GDPD4 GPATCH1 GRIN1 HCRTR2 HSD11B1 IKZF5 IQCJ-SCHIP1 ITGAD ITGBL1 KALRN KCNQ3 KIF1B KIF6 KLF12 KNDC1 MACROD2 MERTK MIR346
MYO3B NKX2-4 NRROS NT5E NUDT16L1 OPCML OR2F1 OR2F2 PARD3 PARVB PCP4 PFN3 PLCZ1 PLEKHS1 PLIN4 PLXNA2 POR PPP6R2 PRIMA1 PRKCE PXDN RAB3GAP2 RAP1GDS1 RAPGEF4 RHOBTB1
RPS27 RRAS2 SCCPDH SCFD2 SCHIP1 SHISA9 SIPA1L1 SLC5A11 SLCO5A1 SMARCD1 SP9 SPDL1 STK38L SVOP TBC1D14 THEM7P TMCC3 TNRC6A UMPS UNC79 UVRAG VAV2 VAV3 WASF3 WSB2
XKR5 ZFAT ZNF670

Study: GSE140117
